lapatinib DB01259 human GSE16179 sample 2580
Homo sapiens, Enrichr library Drug Perturbations from GEO

Study: GSE16179
Set type: genes differentially expressed after treatment with a drug or compound
Resource: http://www.ncbi.nlm.nih.gov/geo/

Up-regulated or higher (511):
FBP1 EAPP HERPUD2 HNRNPH1 RPL14 SMG8 ACKR3 COX6B1 HNRNPC TOM1L1 TSTD1 ALCAM RNF11 MAML1 PRXL2A BAMBI MRPS35 PPIB SUPT4H1 UQCRFS1 SRP14 MLLT6 TRMT5 GRHL2 RNF44
ALDH2 SAP18 TOMM20 ANP32B H2BC5 DDX17 GHITM PPT1 FNTA STAG2 DAP3 ATF4 PTPRK MORF4L1 SNHG1 SUMO1 AMZ2 NDRG1 SEC16A EIF3CL ISCU SNX6 PSAP NOB1 H3-3B
MXRA5 LASP1 UFC1 UCA1 TMEM258 OSBPL9 S100A11 HACD3 ACADM PGR PCBP1 HUWE1 CAPNS1 SPATA20 CEBPB ASPM SLC6A14 ANKRD27 PBX1 NEDD8 OST4 FOXO3 TMEM50A HNRNPA3 MLF2
NIT2 HSPA5 IRF2BPL RBMX PPP1CB UBA2 CTR9 ITGAV SELENOP PEDS1-UBE2V1 EIF3L SERINC3 ID3 OCIAD1 SCRN1 SERINC1 ACSS2 POLR2J RTN4 KPNA2 EIF2A VPS51 VPS25 NDUFA5 RNF13
S100P CHMP5 PRDX1 LAMP1 NINJ1 CCDC152 CTSL EIF4H VAMP8 YES1 ELAPOR1 PSMA1 RPL36AL TOMM7 RACGAP1 UBL3 SPCS2P4 PRPF19 MLPH SPCS1 LOC728825 NBPF14 ZMAT2 GMPR2 PSMA4
MAEA UAP1 DDR1 STAU1 CDKN1B MARCKSL1 LUZP6 DYNLT1 RPS27A PTPRO PTMA NHERF1 PSME1 SARAF TMBIM6 ARPC3 MB MDH1 ZNF146 UBE2C IARS2 PGF CLK1 RAB6C FBXL20
MED1 DYNLL1 EEF2 NDUFB11 TMBIM4 RPL8 SIAH2 MRPL45 STOM RPL38 RPS25 GABARAP VPS4B BIRC2 TST H2AC6 BLNK XPOT HNRNPK CCT2 HMGB2 SLC38A1 TSG101 EIF3E EIF2AK1
BCAS1 RPL5 SDCBP PTP4A2 TXNDC12 SMIM26 RAB1B PRDX5 TIMMDC1 HERC2P9 CCNI CSNK2B PDCD10 SELENOF HERPUD1 PAN3 TAF7 NPY1R VPS28 ZNF266 TOP2A MKNK2 CSTB SNX3 XBP1
CDIPT F11R CREG1 MRI1 UQCR11 COPB1 COX7C PFDN5 NPTN NACA4P NDUFA8 RPL13A GOLPH3 NARS1 CD164 PHB2 HSPB1 RPS14P3 NDUFB5 RAB10 EIF2S3 NAP1L1 DERA DECR1 GNS
MICU2 EXOC1 TMSB4X EEF1B2 TXNIP PSMC1 ZNF217 MKRN1 PPA1 PAIP1 B2M GOLGA6L5P OSTC FTX DDIT4 OLA1 FTL IRX2 TAX1BP1 MEST MALAT1 KIF5B EDEM2 DCTN3 VPS35
H2AC19 NDUFA1 PTTG1 UBE2Q2 APOBEC3B EID1 YBX1 MIR21 ZNF721 SEC61B TARS1 BRK1 REEP5 RAD21 HADHB COX6C MRPL13 OXA1L TFF3 POLR2B TSC1 MRPS21 ANXA2 LAPTM4A GDI2
NAA50 DSTN ID2 OS9 RSL24D1 RPL22 GET3 TMEM123 HAUS1 SRSF11 NDUFB9 H2BC12L C14orf119 SMS NET1 RPL39 SMIM14 PERP RB1CC1 WDR45 RPL4 SLC38A2 RAC1 GNG5 NOP53
RPL7L1 ADIRF DYNC1I2 GPNMB GPD1L TMEM106B COLEC12 NUPR1 TUBA1A NDUFV2 HILPDA TJP1 COX11 RPLP0P6 PSPH RARS1 TXN MPLKIP RPL34 PSMD14 HMGN1 DSP GTF2IP1 RTN3 MRPL27
BTG1 SLC25A6 LGALS3 CIAO2A YAP1 RAB22A RPA3 SLC2A10 ZNF652 GARS1 RPL29 NONO NAE1 ERBB3 FXYD3 NRIP1 ATP6V1F MT2A TPBG RPL26L1 NDUFB4 PREX1 ATP5PB DUSP14 TCEAL4
HSP90B1 MIMS2 NEK7 DNAJA2 RABGAP1 RBM20 NIPSNAP2 EFNA1 ZCRB1 C18ORF21 SHISA2 YWHAZ MAL2 SDC4 TDP2 CYFIP1 EIF1AX MMADHC EIF3D TMEM230 TOP2B DCPH1 KLHDC2 SETP4 RPS6KB1
EIF3H MYL12A EBPL PRDX6 MGST1 AP1G2 NAF1 H2BC12 SNHG19 NSA2 TBK1 DDX27 TMEM14C DHX40 GAS5 PLP2 ACACA GTF3C6 CCNB1IP1 SAT1 MRPL36 RPS21 KCTD3 CDH1 SH3YL1
QARS NCOA3 HINT1 C19orf33 NOP10 PPP1CC AP3S1 PNRC1 ANXA3 ANXA7 IPO7 DAD1 RAN SOD1 GRB7 NRCAM GLO1 NOP58 RPL26 PDCL C2CD5 LRRC47 PEBP1 PKD1P1 IBTK
RCC2 DEK DHCR24 RNASEK PDLIM1 CMTR2 PSMG2 HADH LUC7L3 IER3IP1 LAMTOR5 ORMDL3 HEATR5A CDK2AP1 RPS13 COMMD3 TALDO1 MOAP1 NCOA4 ACTR10 MT-CO3 UBE2V1 DDIT3 SF3B6 PABPC3
ATP9A LYPLA1 SLC35A1 RAB13 ZNHIT3 UQCRH CLIC1 SEC31B EIF3M CWC15 CUTA RPL36A NDUFS2 S100A10 SHLD2 TMEM59 LOC100505937 USO1 SLC19A2 PGRMC1 VGLL4 HOXB7 APPBP2 WDR83OS SMIM19
COX5B SPTSSA RPS8 THAP12 ENOPH1 QNG1 NORAD HOXC6 SUMO2 SF3B1 ARL6IP1 TRAK2 EDF1 RAB5A SLC25A5 LOC100507625 UQCRB RPL11 TFAP2C PTTG1IP TBC1D3H CMBL ZFAS1 RPL21 COPS5
LTA4H BTF3 SEC61G TOB1 TCN1 ERH DKK1 EIF4B RAB27B ATXN10 RPL6

Down-regulated or lower (89):
ACTB, ACTG1, ALDOA, ATP5F1A, ATP5MC1, ATP5MK, CCT3, CD63, CFL1, CHCHD10, CHCHD2, CRIP1, DCAF6, DCXR, EEF1A1, EEF1A1P9, EEF1A2, EEF1D, EIF4A1, EIF6, ERGIC1, FTH1P5, GAPDH, GGCT, GPX1,
H3P6, HMGN2, HNRNPA1P10, HSP90AA1, HSPA8, LAMTOR1, LDHA, LPCAT1, LY6E, MT-ATP6, MT-CO1, MT-CO2, MT-ND2, MT-ND3, MT-ND4, NDUFS6, PABPC1, PIGW, PKM, PPDPF, PPIA, PSMB3, PSMB6, PSMD3, RAP1B,
RPL12, RPL13, RPL19, RPL23A, RPL27A, RPL3, RPL30, RPL35, RPL37A, RPL41, RPL9, RPLP0, RPS12, RPS15, RPS17, RPS18, RPS19, RPS2, RPS20, RPS24, RPS26, RPS27, RPS3, RPS4X, RRM2,
S100A16, S100A6, SAPCD2, SCGB2A2, TAGLN2, TMSB10, TPI1, TPT1, TUBA1B, TUBA1C, TUBB3, TUBB4B, UBB, YWHAB
